Organism: Homo sapiens
Source: Enrichr library LINCS L1000 Chem Pert
Set type: genes differentially expressed after treatment with a drug or compound
Resource: https://clue.io/

Up-regulated or higher (22):
PWP1, COPS7B, PPIA, TM2D3, NOX1, C5, IL12A, SLC27A3, EPS8, IFNA14, DLEC1, ARID4B, PRY, CWC25, NRIP3, DSG2, ACAA1, KAT7, BNIP3, KHDRBS3, PPFIBP2, COPS8

Down-regulated or lower (7):
COL6A1 ADAM28 CHD3 PGRMC1 AGRN CASKIN2 TMEM97

Set: CPC007 VCAP 6H-mls-0390857.0001-10.0
